Organism: Homo sapiens
Source: Enrichr library SysMyo Muscle Gene Sets
Set type: genes differentially expressed in disease samples or models against controls
Resource: http://sys-myo.rhcloud.com/

Up-regulated or higher (216):
ADGRL4, ADSS2, AGTRAP, AHR, AKR1B1, AKR1C1, ALDH1A3, AMPD3, AOX1, APCDD1, ARSJ, ARX, ATP13A3, B9D2, BAMBI, BASP1, BDKRB1, BEST3, BIRC3, BMAL2, BTG3, C17orf58, C1QTNF1, C3, C6orf62,
CBR3, CCL2, CCL20, CCL26, CCL4, CCL5, CCL7, CCL8, CD70, CD82, CEBPB, CEBPD, CENPBD2P, CFLAR, CH25H, CLDN1, CLSTN2, COL16A1, COL22A1, COX6A2, COXFA4L3, CPXM1, CSF3, CSRP2, CTSH,
CXCL1, CXCL10, CXCL13, CXCL16, CXCL2, CXCL3, CXCL5, CXCL6, CXCL8, CXCR4, CYP1B1, DENND5A, DNER, DRAM1, DUSP26, EDNRB, EFHD2, ELMO1, F13A1, FAM117A, FCAMR, FOSL1, G0S2, GBE1, GBP1,
GBP2, GCH1, GCNT3, GFPT2, GPD2, GPR84, GPRC5B, GYPC, HAS3, HCK, HOXA7, HS3ST3B1, HSD11B1, ICAM1, IER3, IFNGR1, IL15, IL1B, IL4I1, IL6, IRAK2, ITGA1, KCNJ2, KIAA1217, LDOC1,
LIF, LINC01208, LINC01588, LPAR1, LRIG1, LRRC55, LRRN1, LTF, LYN, MAFB, MAFF, MAOB, MAP3K8, MARCHF3, MEIS1, MMP1, MREG, MT1E, MT1G, MT1HL1, MT1M, MT2A, MT4, MYOT, NAMPT,
NAMPTP1, NEGR1, NEURL1B, NFKBIA, NFKBIZ, NPTN, NR4A2, NT5E, NTNG2, NXT2, P4HA1, PAPPA, PDE4B, PDE4D, PDGFC, PDPN, PGK1, PGM2L1, PI3, PI4K2B, PIGV, PIM2, PITPNA, PKM, PLOD2,
PPIF, PTGES, PTH1R, PTX3, RAI14, RBBP4, RERG, RIPOR3, ROBO1, RP11-196G18.24, RP11-693N9.2, RRAGD, SAT1, SCARB2, SCGB2A1, SCRN1, SDC4, SDK1, SELENOM, SGCG, SLC11A2, SLC12A7, SLC16A3, SLC16A6, SLC22A4,
SLC2A6, SLC39A14, SLC39A8, SLC44A3, SNHG26, SOD2, SPAG1, STEAP1, TAGLN2, TAPBPL, TBC1D9, TCIM, TFPI2, THEMIS2, TIMP1, TLE1, TMEM165, TMEM171, TMEM178B, TMEM255A, TMEM38A, TMOD1, TNFAIP2, TNFAIP3, TNFAIP6,
TNFRSF1B, TNFSF9, TNIP1, TNNT1, TRAF3, TRAF3IP2, TRIM37, TSPAN7, TUBB2B, UXS1, WNK3, WNT10A, WTAP, WWC1, ZC3H12A, ZC3H12C

Gene set: MGS589 Human myotube LPIN1 mutation TNF alpha plus IL 1 beta stimulation v healthy E-MEXP-3761
Study: E-MEXP-3761
